# LY6E

Organism: Homo sapiens
Source: CM4AI KOLF21J CRISPRi Gene Perturbation Atlas, Harmonizome

Up-regulated genes (247):
EPX, CSTF2, SELENON, TMEM191B, TNR, C3orf22, GK3, MYL10, CELA3B, ADAMTS4, NKX6-2, TBX19, ERVV-2, MGP, CLEC17A, BTK, ROPN1, ADRA1B, H1-10, GSDMA, SIGMAR1, VTN, RAD23B, ZFP57, SH2D4A,
CAPNS2, STYK1, TG, SCEL, PAX2, TIE1, GPD1, DBH, PRR35, NUTM2A, HAO2, NHLH1, C1QTNF9B, SLC51B, CALML6, TRAFD1, PTTG2, LY96, NKX3-1, CNGB1, GCM2, CFC1, LALBA, ANKS4B, PGAM4,
CD8A, WEE2, IYD, BARX2, ANO3, XCR1, ANGPTL6, SFTPB, C8orf90, MFAP4, GRXCR1, GALNTL5, FGF10, SPEM1, ALG11, C4orf46, SERPINA6, PGBDF, CEACAM21, TAS2R5, F10, TTC36, ONECUT3, IFITM3, ELOVL3,
DTX4, EDN1, NYAP2, PVRIG, FOXC2, HCRTR1, CDCP2, ADGB, CELA2A, MMACHC, SH3RF3, SLC29A4, BPIFA3, GRHL3, RNMT, PCDHGA6, API5, CDC42SE2, CD2AP, OR2B6, HLX, CCR7, ABHD1, NR1H4, NOX3,
NUGGC, PRG2, LRCOL1, LOC124903372, TACSTD2, GOLGA6L4, TMEM212, FAM184A, MUC22, ZGRF1, CAPN9, CLDN16, CAPSL, MAB21L1, BRAT1, SIX6, LRRC2, SLC47A2, TAF1L, KIF21A, PSME3, PRC1, IZUMO3, SPAG8, C7,
SLC35F5, LACTBL1, ZMIZ2, DAPP1, GNA15, NPC1L1, SHE, PLA1A, LRRC72, MICAL2, ALDH3B2, KCNA7, SERPINB13, PCK1, TSPAN32, PAQR3, NKAPL, CHEK1, ITPKA, SMIM17, CSNK1D, OR56A5, TBC1D1, FAM180A, STEAP4,
SLC5A7, GPR25, IGSF3, RAX, RS1, ACMSD, PRICKLE4, ZFP3, NXPE2, RAB41, EIF3A, KASH5, GCSAM, AWAT1, MVB12B, WNT5A, SERTM1, ARMS2, HORMAD1, UCN, OR52H1, CD163L1, SPIN4, BLMH, TDRD10,
SPMIP9, AKNAD1, SLC9C2, VMO1, NCF2, PTH, IRX4, GLRX3, DNAI7, CDK1, WDPCP, HSPB9, CD248, ASAP3, TFB2M, SUPT20HL1, FPR1, APOBEC4, IL10RA, AGTR1, NUPR1, PNOC, ENDOU, KRCC1, LOC124905976,
MYMK, DUOXA1, FETUB, ASAH2, GREM1, CA5A, GCNT4, MS4A8, OR2T8, LRRC46, H2BW1, ACSL5, NMBR, FAM25G, UGT2B17, C1orf232, SLC36A2, CRYBA1, C7orf33, MANEAL, GMFG, CST11, ELSPBP1, AGO4, IL36R,
ADGRA1, PSAP, ACY3, CD34, CYP26B1, IL33, ZNF503, C2CD4B, DMRTC2, ADGRL4, ZNF593OS, BBOX1, NR2E1, CRISP1, APLF, PAQR8, HBA2, FBXL8, ADRB1, DLX3, DYNC1LI1, SMPX
